SLC27A5
Homo sapiens, CM4AI KOLF21J CRISPRi Gene Perturbation Atlas, Harmonizome

Up-regulated genes (202):
ABCC4, ACOT11, ADCY9, ALOXE3, AMER2, AMIGO3, ANKRD62, ANKRD63, APBB1IP, APOA5, ARMC12, ASAP3, ATP10D, ATP13A5, ATP6V1C1, BAIAP2L1, BCL2L15, C10orf105, C1orf146, C6orf58, CALCA, CARNS1, CCDC92, CD274, CD28,
CD53, CDH19, CDKN2A, CEACAM16, CEBPG, CELF3, CFB, CHCHD3, CHCT1, CITED1, CLEC12A, CLK4, CLRN2, CNTF, CNTFR, COX6A2, CPHXL, CRYGN, CST1, CSTA, CXorf65, CYP4F12, CYSLTR1, DERPC, DHRS7C,
DLX6, EGFL6, EML2, EML4, EPB42, EPO, ERBB4, ETV7, F7, FAM163A, FAM193B, FAM90A26, FAM9C, FBXO40, FBXO7, FKBP6, FMN2, FMOD, FOXA2, GAA, GABRG1, GALNT5, GATA6, GCOM1, GEMIN5,
GIPR, GJB6, GLS2, GOLGA8R, GPR4, GPR61, GPR85, GREP1, GRXCR2, GUCY1A1, H2AC19, H2BC3, HBD, HHIPL2, HLX, HMGCS2, HSD11B1, HSF4, HTR2A, IAPP, INHBC, INO80D, ITGA10, ITGAX, IYD,
KCNS1, KLHDC4, KLHL33, KLK11, KLK7, LAX1, LCN12, LDLRAD2, LGSN, LMNTD1, LNX2, LRRTM2, LSMEM1, LTBP2, MAPK11, MARCOL, MINDY4B, MLLT3, MNMIP1, MPIG6B, MT1A, MTUS2, MYBPHL, MYH8, MYL10,
NEK1, NIPAL4, NIPSNAP2, NLRC5, NPY4R2, NRROS, NYX, OLAH, OR2AJ1, OR51I2, OR5H6, OSBPL2, OVOL1, PAPOLB, PFN4, PGA3, PGA5, PIK3C2G, PLA1A, PLA2G5, PLCD4, PLEKHG7, PLXNB3, PNPO, POTEI,
PPARD, PPP1R14A, PPP1R14D, PRB4, PRPH, PRR18, PRSS33, RGPD4, RNASE11, ROM1, ROPN1L, RPEL1, RSPO1, SAXO5, SERTM2, SETSIP, SH3GLB1, SH3PXD2B, SH3TC2, SIN3A, SLC16A7, SLC35G5, SLC6A3, SMIM45, SPATA31F3,
SPDYE4, SPHK1, SRXN1, ST6GALNAC2, TBCC, TEX38, TMEM217, TMEM235, TMPRSS13, TNFRSF6B, TPGS2, TPH1, TPPP, TRPA1, TTC28, TTC36, TUBGCP4, ULBP1, USH1G, UTS2B, UTS2R, WFDC10A, WFDC6, YPEL4, ZNF461,
ZNF512B, ZNF98
